Gene set: CPC011 A375 6H-trichostatin a-10.0
Species: Homo sapiens
Database: Enrichr library LINCS L1000 Chem Pert
Set type: genes differentially expressed after treatment with a drug or compound
Resource: https://clue.io/

Up-regulated or higher (72):
ABHD2, ADCK2, ADRA1A, AFM, ANXA11, APBA1, APEH, APMAP, BEND5, BHMT2, BTF3P11, CA12, CA5BP1, CCDC144A, CCKBR, CCNA1, CCNA2, CCND1, CDC14B, CDK13, CDKL3, CEP290, CMPK1, COCH, COLGALT2,
COPZ2, CPNE3, CPNE6, CRTC3, CRY2, CYP2R1, DST, EDEM3, ENPP1, FZD1, GALNT3, GLP2R, GNAI3, GTF2E2, GULP1, HADHA, HES1, HLA-DRA, HSPH1, IGHM, IL16, IL22RA1, ITCH, KCNF1, LMX1B,
MAP3K4, MCOLN1, MELK, NOLC1, NPHS1, NPHS2, NR0B1, NR0B2, NRG1, OGFRL1, ORC1, PAGR1, PLEKHH3, PLS1, PLXND1, RETREG2, SPIDR, SSBP2, SZRD1, TGOLN2, TMEM230, TRIM2

Down-regulated or lower (44):
ATRAID, HAVCR1, HTR2C, ATP6V0C, DTNA, PCM1, HSF1, HBB, HLA-DMA, CASP6, H3C11, HFE, KBTBD2, TNPO2, DDX3X, LINC01565, OXSM, OXCT1, ARL1, COPS2, JMJD6, GABRR2, PPP2R5D, ALX3, INF2,
CR2, CYP2A7P1, GRB10, GAPDH, ARHGAP33, PTPN1, JPT2, CHN2, CAPZB, CCHCR1, ING1, HTR3A, MTCL1, TIMM9, SH3BP5, RUVBL1, FOXG1, FAM13B, EFHC2
